Set: ESR1 knockdown 96h A549
Species: Homo sapiens
Database: Enrichr library L1000 Kinase and GPCR Perturbations
Set type: genes differentially expressed after knockdown, knockout, mutation or overexpression of the named gene
Resource: https://clue.io/

Up-regulated or higher (300):
BIN3-IT1, ELSPBP1, LINS1, EDC4, HOXA1, PVT1, PLAGL2, RARB, ZNF280A, HOOK2, PDCD1LG2, FBXW4P1, SSX3, AFAP1, LRFN3, MYOM1, RFX3, TEX41, SEMG2, SCRN3, H4C7, FBXO22, RAB9BP1, NEURL1, TMEM143,
MED14, USP34, CYLD, NUSAP1, AP5Z1, CHD2, RECK, IL9R, ELOVL5, LOC400084, DOCK9, JPH2, SIGLEC8, BCLAF1, LOC729164, ZNF81, TRPM8, NPHP4, ABCC10, RNF208, KIAA0586, STAMBPL1, TMC7, GPX5, LOC282997,
HOXD1, FETUB, SRPK3, MYCT1, MYO15A, MRPL41, MYEF2, TULP2, GEMIN7, ATP1B4, ALK, CDHR5, P2RY1, HCN4, IL22, ERICH1, PML, MTF1, MEAK7, DUOX2, ABTB2, DKFZP434C153, OR12D3, ZER1, ZNF74,
SYF2, SYNRG, INTS3, RSPH14, XYLB, PGRMC2, VCX2, GARNL3, LOC257152, LAMB4, WRNIP1, TAP2, KCNMB2, PART1, CAMK4, DGKG, CLK3, TBC1D1, ADAMTS6, PLXNB1, N4BP2L2-IT2, CDH20, BMP3, HERC2P3, IGF1R,
KLHL35, LCAT, TBC1D22B, EDA, BTBD7, GCKR, EML2, GRIA4, YBX2, MSH3, LRTM1, HOXD9, MAGEC2, STK38, MGC2889, DOCK5, C14ORF56, SLC52A1, IST1, VPS50, ITSN2, MAP2K4, ITGB1BP2, RGS12, CROCCP3,
HSD17B14, ZNF696, CDADC1, CTAGE1, IL4, LOC646934, CEP250, MCOLN1, RAVER2, DDO, SYNJ1, NDOR1, MAN2C1, TTC23, FBXW10B, PDCD11, TOP3A, BRS3, PRUNE1, OTOF, MIER2, IQSEC3, TBX4, TNFRSF4, ADCY9,
ARNT, PEX26, AKAP6, DNAH9, PDPK1, GUCY2F, SLC2A4, PRDM9, LOC100134713, ZNF154, FBXO4, WWP2, HTR1E, MSH4, ZNF197, SLC24A1, PDGFB, SOAT2, VPS39, MIP, HCN2, RSRC2, MORC2, TMLHE, CA3,
RNF8, MYH14, WNT2B, LOC100130354, PPP4R4, CDKL3, RPAP1, BAZ2A, LOC220077, ZNF471, BTRC, PPY2P, IDS, EEA1, SNAPC4, GJC2, NT5DC3, ZNF816, SEC14L4, MAPK8IP3, VN1R1, RPS2P45, STX6, ATP8B3, GLS2,
BMP6, ELF4, VPS8, SARDH, PLOD3, KIAA0087, LOC157562, TRAF6, SPG7, MAGEB3, MLLT10, VPS13D, GPR4, OR7A10, KAZN, COL19A1, GRIK4, ZSWIM1, ARHGEF12, ZNF221, PCYT1A, MC3R, KRT84, RALGDS, TREM1,
SP100, KLHL25, DIAPH3, TTC22, MMUT, AGAP2, MAU2, SUPT4H1, CLCN6, ACOT11, ZNF34, IDI2-AS1, MST1, PTH, GOLGA6A, CLDN11, LOC1720, DDX49, KRT19P2, MAPK11, PSMD4, SLC12A6, ABL2, SCAND2P, KCNIP2,
RORB, BMP8B, XIAP, EPHA5, CFAP74, GNAS, GAS8-AS1, POLR2A, ITPK1, LRP12, NDUFAF5, TAOK2, MCFD2, SLC6A5, TBC1D2B, ZNF688, ZNF576, RNF40, DLC1, HERC1, RRAGB, NRP2, MON1B, LOC100508797, MAP7D3,
C5AR2, AP4E1, L3MBTL1, TECTA, CTDNEP1, TAS2R14, BMP8A, NR6A1, EVI5, FGD1, PRAMEF12, PHOX2B, PLXNA2, DNAH2, NPFF, CCDC82, FAM174B, AGGF1, PRLR, AFG2B, LTF, GLE1, LRRN2, SMAD9, PHF8

Down-regulated or lower (300):
ABCB11, ACLY, ACTG1, ACTL7B, ACTN4, ADCY10, ADGRV1, AK2, AKAP5, ALOX12B, ALOXE3, AMBN, ANKEF1, ANKS1B, ANXA2, APEX1, ARF6, ASMT, ATF6B, ATP1B1, ATP5PO, BCAS4, BNIP1, BRD7P3, BRF1,
BUB1, C1QBP, CALM2, CAMK2A, CAPN11, CASR, CCDC106, CCDC28B, CCNH, CDK2, CDK5RAP1, CDKL2, CDKL5, CEACAM3, CEBPB, CELA2A, CEND1, CENPM, CENPO, CFAP70, CFL1, CHAF1A, CHAF1B, CHRNE, COX10,
CPNE6, CRYBA4, CRYBB2P1, CSF3, CUL3, CYP2A7P1, CZIB, DCLK2, DGKQ, DHFR, DHX35, DMWD, DNAJB12, DNAJC9, DPF3, DRD4, DTX3, DYNC2I1, EEF1G, EFCC1, EIF4G2, EIF5, ELL, ELOVL6, EMX1,
ENDOU, ERC2-IT1, ESRRB, EWSR1, EXOG, FAABTP, FAM106A, FAM149B1, FFAR3, FGF22, FGF6, FLRT2, FOXE3, FOXM1, GCA, GCAT, GIPR, GJA1, GLRA2, GLRX3, GMEB1, GOLGA2P5, GPATCH4, GPR135, GPR137,
GPT, GRB7, GRIN2C, GRK1, GSK3A, GSTT4, GTSE1, H1-6, H2AC14, H2BC13, H2BC3, H3C1, HABP4, HAP1, HEYL, HFE, HLA-DOA, HMX1, HNRNPA1, HNRNPR, HOXB8, HRH2, HROB, HTR1A, HTR4,
ICA1, IDH1, IGHG1, IKZF4, IL17RC, IRS4, ITFG2, KCNB2, KCNJ5, KIF24, KIR2DL2, KIR2DS1, KIR2DS5, KLF12, KPLCE, KRT35, KRT81, KRT9, LCE2B, LDHB, LILRA6, LMNA, LOC100129648, LOC100131510, LOC100287483,
LOC100505870, LRAT, LRRC40, LSM12, LYZL6, MADCAM1, MAL, MAML3, MAP6D1, MAPK4, MC2R, MRPL44, MRPS16, MTG1, MTMR8, MUSK, MYBPC3, MYL12A, NAGLU, NCLN, NDEL1, NDUFA9, NDUFB1, NKAIN1, NME1,
NR2C1, NR5A1, NSL1, NUCLEOLIN, NUP107, OPRL1, OR1D2, P2RX6, P2RY6, PARD6A, PCLAF, PCSK6, PDE3A, PDE4D, PDZD7, PFN1, PIWIL1, PLA2G3, PLEKHH3, PNLIP, POLD2, POLR2L, POLR3F, PRDM16, PRDM8,
PRKAA2, PRKN, PROCR, PRSS1, PSKH1, PSMB5, PSMB6, PUF60, QTMAN, RAB28, RAN, RANBP1, RBBP5, RDH8, RER1, RGR, RHBDD3, RHO, RHOQ, RORC, RPGRIP1, RPL13P5, RPL24, RPL27, RPL32,
RPL7A, RPL9, RPLP1, RPS10, RPS12, RPS13, RPS18, RPS23, RPS29, RPS3A, RPS4X, RPS6, RPSA, RRP1, RRP8, RSPH6A, S100A4, SCTR, SERGEF, SH2D3C, SHC3, SIRT1, SLC13A2, SLC16A8, SLC17A1,
SLC22A17, SLC25A17, SLC35A1, SLC4A5, SLC5A5, SLC66A1, SLC66A3, SLCO1A2, SMARCA5, SNCG, SOX14, SPCS1, SPEF1, SPN, SRSF2, STOML2, SULT4A1, SYN3, SYNCRIP, TADA3, TAS2R10, TBC1D29P, TCL6, TEDAR, THAP3,
TIMELESS, TIMM22, TKT, TOMM22, TPI1, TREX2, TROAP, TRPC7, TUBA4A, TYMS, UBE2V2, UCP3, ULK4, UNC93A, USP49, USP5, UTP20, VWA7, XPNPEP1, ZDHHC6, ZNF335, ZNF35, ZNF613, ZSCAN12, ZWINT
